Organism: Homo sapiens
Source: Enrichr library LINCS L1000 Chem Pert Consensus Sigs
Set type: genes differentially expressed after treatment with a drug or compound
Resource: https://maayanlab.cloud/sigcom-lincs/#/Download

Up-regulated or higher (244):
FEN1, POLD2, KRT19, BABAM1, NPM3, CENPN, WDR74, FABP5, SLC39A4, STMN1, GSTM3, EXOSC4, PRMT1, PSMD13, TIMM10, PRDX2, RRP7A, PLAC8, RFC5, MRPS12, TRAP1, FIS1, MPO, MRPS34, AEBP1,
EIF4EBP1, PLK1, PFAS, NXT1, BTK, PHB2, LSM6, GNG11, TARBP2, HMBS, RRP12, GCAT, ISL1, NXN, COL4A6, DPYSL3, BDH1, TRAPPC4, ACP5, IGLL1, FAM216A, AQP3, DLST, MEIS2, TAX1BP3,
SCGB1A1, FST, MRPL23, MXRA7, MCM10, POLR3K, CDCA4, ENDOG, LRP8, NOP16, AP1S1, PSMC3, AKAP12, PDAP1, TIPIN, NELFB, MSMB, ZNF202, CDC6, OTULINL, PDSS1, JPT1, NME1, RBP1, DPH2,
NMU, KAZN, SLC27A5, KLK10, MGST2, DDIT4, TCF21, STUB1, CDK6, ECHS1, CD320, SQLE, FABP6, EEF1D, TSPAN13, PEG3, MRPL20, C7, POU2AF1, PEBP1, SLC2A4RG, AKR7A2, NLE1, KLK11, TIMM8B,
NDUFAB1, TUBG1, TWNK, GLRX2, TSR1, SNRNP25, CST7, PCYT2, NCAM1, CYP4B1, HAUS7, TFAM, DBF4, TTLL12, MCAT, EIF5A, NHP2, SHMT2, WT1, NME4, CDC25A, PPP1R14B, MTG1, DCPS, CNPY2,
ARL6IP4, PRPF19, TAGLN, NTHL1, MRPL12, SHCBP1, GPS1, KCNN2, SLC61A1, RNF144A, IGFBP4, DUS1L, NID2, AKR7A3, SRM, TRAPPC2L, MRPS7, SLC19A1, COG2, HSD17B10, ODC1, POLR3B, POLA2, TRIP13, NUDT1,
STAR, MEPCE, RGS4, IFRD2, GCDH, DHCR7, RFC2, MRTO4, USP13, PSMD2, ISOC2, PMPCA, NSDHL, HRAS, LAMP5, MSLN, ANXA3, RASIP1, FAAP100, SIVA1, MRPL28, DDX56, RAD51, VAMP8, POP7,
NBL1, BOP1, CENPX, SPOCK2, AUNIP, HS3ST1, SLC37A4, MRPS2, TK1, MRPL58, DHCR24, SCARB1, CCNF, LCMT2, CCNA2, FASTKD5, ASB13, CHAC1, COASY, ZFPM2, CETN2, SORD, ZNF652, NOC2L, ACAT2,
LYZ, GALNT14, AURKAIP1, NREP, CHP1, MSRB2, CCDC85B, RUVBL1, ZW10, MRPL17, GEMIN4, PGC, PLTP, CCDC86, RAE1, PITPNC1, MARCKSL1, AUTS2, POLR2H, NR2F2, SFRP1, RAD51C, KRT18, NDUFAF1, SAC3D1,
ATG101, MYBL2, PPIF, CYC1, DCXR, SACS, ZNF593, WFDC1, NT5DC2, VPS28, NUP85, POLR2L, FDXR, DUOX2, ETS1, MCM7, PRKX, GTF2H4, XPNPEP1

Down-regulated or lower (240):
BAALC, PLAGL1, OAS3, AKR1B10, SCGB2A2, AKR1C1, KRT14, KLF4, GUCA2A, MGLL, CDKN1A, NCOA2, ATP6V1A, MYO6, HECA, UBE2A, MSX1, C1RL, TXN, DDX60, MKNK1, MVP, DDX17, PDGFD, SENP6,
TRAF5, TDRD7, PLEKHB1, SERPINI1, KLF9, CD164, CAST, ADH1B, DPYD, ZNF395, CASP7, SYBU, PRAME, IFIT2, C2CD5, TXNRD1, IFRD1, LETMD1, SERINC1, IFIH1, ATF4, NT5E, POSTN, CYP1B1, PLBD1,
OXA1L, FRYL, TARBP1, ARL6IP5, LTBP1, EREG, EIF4A2, KIF13B, IER5, CTSL, CDC50A, ZNF91, GLUD1, FZD5, ARMCX3, LAMP2, HMGCS2, ITGB1, KRT23, DDX3X, TMBIM1, GNAS, KANK1, ENPP4, TPP1,
AKR1C3, IFITM1, ALDH1A1, SWAP70, ADAMDEC1, PDE4DIP, GBP1, GABARAPL1, SPINK2, UBE2L6, UGT2B17, MX1, CYBB, CCPG1, TMEM140, GDF15, LEFTY1, ISG15, CAPN2, RABGAP1, DMXL2, GPR37, GBP2, SCGB2A1, CASP1,
IFI44, SASH1, TRIM2, ECM1, LMBRD1, USP25, CCL4, WNK1, OAS2, CEACAM6, KAT2B, IFI27, NRN1, KLF2, AGT, CRABP2, CEACAM1, ADH1C, ADM, IFIT3, BCL2L13, UGT2B15, ISG20, HMOX1, TRIM22,
SDCBP, CD9, RGCC, GRB7, PTPN12, SLC26A3, TSC22D3, SLC35G2, VPS13C, PPP2R5A, S100A10, GLRX, NCK1, ABCC3, YWHAZ, ARID5B, PALMD, IRF9, CXCL10, ZIC1, MS4A12, KYNU, PHF11, ITGAM, MAN2A1,
SPINK1, IFIT1, SQOR, MET, COL5A2, KLF6, SCGB1D2, CD99, YPEL5, STAT1, TMEM176B, RCBTB2, SQSTM1, CES1, CFTR, TNFAIP6, HSP90AA1, CLCA1, DST, ANXA5, CANX, CD44, SLC2A10, PLOD2, NMI,
ATF3, SECISBP2L, CA2, LMO3, RSAD2, EVI2A, SAT1, PTPRC, AKR1C2, OGT, APOD, LIMS1, TSPAN7, AQP9, CEACAM7, FN1, FNBP1, ANXA1, CREG1, STX7, FBLN2, IFI6, TNFSF10, ACKR3, GRN,
EGR2, OAS1, ZNF638, XAF1, MFGE8, KTN1, SATB2, CRISP3, SERPINA1, CCNL1, HSPA2, PLAAT3, RALB, S100A7, PELI1, S100A9, SNX3, GSR, DNAJB4, NPIPA1, PLSCR1, CHI3L1, TCEA1, TLR4, EPS8,
TPBG, HSPA6, SERINC5, HOXB7, SEC14L1, ASPH, IFITM3, TWIST1, EIF3E, SELENOP, AREG, EMP1, ITPRID2, CP, IFI44L

Gene list: TUL-XXI039
